Organism: Homo sapiens
Source: Enrichr library LINCS L1000 Chem Pert
Set type: genes differentially expressed after treatment with a drug or compound
Resource: https://clue.io/

Up-regulated or higher (28):
- PTK2B (protein tyrosine kinase 2 beta)
- SMC1A (structural maintenance of chromosomes 1A)
- POLD4 (DNA polymerase delta 4, accessory subunit)
- KLHL21 (kelch like family member 21)
- CAND1 (cullin associated and neddylation dissociated 1)
- MBNL1 (muscleblind like splicing regulator 1)
- ABCF3 (ATP binding cassette subfamily F member 3)
- ASGR2 (asialoglycoprotein receptor 2)
- LMO4 (LIM domain only 4)
- BRCA2 (BRCA2 DNA repair associated)
- NYX (nyctalopin)
- KAT7 (lysine acetyltransferase 7)
- PRY (PTPN13 like Y-linked)
- ALDOB (aldolase, fructose-bisphosphate B)
- VIPAS39 (VPS33B interacting protein, apical-basolateral polarity regulator, spe-39 homolog)
- RPN1 (ribophorin I)
- AAGAB (alpha and gamma adaptin binding protein)
- NRG1 (neuregulin 1)
- AP3S2 (adaptor related protein complex 3 subunit sigma 2)
- IFNA2 (interferon alpha 2)
- CTRB2 (chymotrypsinogen B2)
- PMS2P5 (PMS1 homolog 2, mismatch repair system component pseudogene 5)
- APOC4 (apolipoprotein C4)
- GNL3L (G protein nucleolar 3 like)
- ANKRA2 (ankyrin repeat family A member 2)
- SPR (sepiapterin reductase)
- BRAP (BRCA1 associated protein)
- CACYBP (calcyclin binding protein)

Down-regulated or lower (37):
NPY, DDX3X, ACTG1, UFM1, HNRNPH3, SYPL1, RADX, ID4, GUF1, ATF1, HUS1, GRM4, NRP1, BTD, NSUN6, CFLAR, RBCK1, GNG12, HDAC6, IDH3A, P2RY2, MAPKAPK2, CA4, P2RY14, CDKN1A,
RETREG2, PPP1R17, COPS8, CILP, CACNA1D, CDK19, ANPEP, IL22RA1, CNOT4, KCND3, TICAM1, DMPK

Set: CPC020 PC3 24H-BRD-K35573744-10.0
